Organism: Mus musculus (genes given as human orthologs)
Source: Harmonizome dataset RummaGEO Gene Perturbation Signatures
Set type: gene perturbation
Association: gene-gene perturbation associations by differential expression of genes across RNA-seq samples from NCBI GEO
Measurement: gene expression by RNA-seq

Increased expression (856):
NMI CALM1 UNC13A CD70 MATN1 FUT8 HERC6 IRF5 STK4 RPS6KA2 SCP2 IL10RB SUN2 DZIP1 INPP5D RPS16 AKAP19 IRF1 ST14 CSGALNACT2 SNTB1 PSME1 PTPN1 NTN1 ARL2BP
CYTIP DAP ANAPC2 PIK3R5 SLC22A15 PIM2 B2M MCOLN2 DHCR7 CYFIP1 RAB6B AVPR1A ICE1 NMRK1 TMED5 SAMTOR VAV2 CARD11 ZHX2 ZBED4 SPO11 GPR65 PARP10 NLRC5 HCLS1
HTRA2 NIBAN3 CISD1 SLC29A3 IRF8 THY1 LAS1L SESN3 NRN1 RPS6KA4 DGKZ ICOSLG IL21R SRPK2 COX16 PHTF2 EPHX1 DIP2B RPS17 LSP1 SLC44A2 EFR3A REL FYN TSPAN2
CHD3 P4HA1 PPP1R35 RGS2 CD3G PAPPA2 HSD11B1 AAMDC RPS8 ZNRF2 PDE6D NTS STK24 RPS20 DDX24 GLCCI1 TTC7B TPD52 SLC6A13 ANO10 ITGB2 MAN2A1 TNFRSF18 PPP1R16B CCDC32
RUFY3 PARP8 MYC ARHGEF3 NDUFV3 FAM117B M1AP PCBD2 RASSF3 UBE2C BPNT1 QSER1 ZFAND6 GOPC RCSD1 IMPA2 NCF1 POU6F1 BMP2 SLC6A6 PSMB9 HMOX2 PRKAR1A MIP TRERF1
APOBEC2 COG5 WNT3 BBC3 GALNT14 PRKACB MBP CD72 GPR171 PLA2G4F ACSL5 MYO18A YWHAQ DPP4 SBK1 STK10 ECHDC1 RASA3 CRBN NR4A2 HSPA12A KCTD12 ZNHIT6 ARHGAP9 ARPC5
STAT1 EVI2A RPS19 ARAP3 TPI1 RIN3 CREB1 CMTM6 ITM2B CBX1 EVI2B NFKBIA HSPA4L MICU2 BHLHE40 RPL31 FAM81A MEN1 TP53 TLK1 SH2B2 CD86 MYH9 WNT10A PIGQ
CD81 RPS25 S1PR4 TNFSF10 MPC2 KIAA0232 MORC3 MCOLN3 TMEM168 NIBAN1 CALHM6 CUTA UAP1 MAD2L1 FCF1 SCPEP1 TRPA1 TACC1 RNASEH2A VSIR CCDC57 OSBPL3 RASA1 OSTF1 URI1
JPT1 ARHGEF6 KDSR LRCH4 TMEM121B CC2D2A SLC39A13 DNAJB14 SMARCE1 HOMEZ TNFRSF25 ANKRD12 ACADSB SCML4 CORO1A NUB1 GTF2IRD2 CSRP1 RASSF4 TNFRSF1B AHR PACS1 HDAC9 C3orf70 CD3D
ANAPC13 NCAPH THYN1 ETNK1 MAP3K5 IGIP DUSP5 TICAM2 PLXND1 ARC SPATA6 ATP5MC1 MGMT JARID2 PKP4 NPAS4 SPCS2 TAPBP NRROS COPG2 ARHGAP20 SNRNP25 SKAP1 RPL36 ST6GAL1
TOB2 FAM162A REXO2 ANXA2 CPNE3 SEPTIN6 SYNJ1 JPT2 SALL1 VIM C1QTNF6 AKNA KCNJ8 ANKRD50 GNPTAB RPL14 NSG2 NAMPT CTLA4 UNC93B1 EHD1 MICAL1 NR4A3 GOLM1 CTSO
YIF1B NHERF1 PHLDA1 PLEKHA1 TNFSF11 TRIM14 LFNG DCK JAK1 OR2D2 ENTPD5 NT5E TNNT2 KREMEN1 COTL1 LYST ACAD9 PTEN GZF1 SH3BGRL RFK RASGEF1B H3C13 AREL1 CD74
RTN1 FBXO4 ZDHHC2 RAB10 STN1 PISD IQCB1 DUSP14 EEIG1 LGMN PLXNC1 CCNI SUSD6 PRIMPOL RPL23 NDUFA11 TEDC1 CTSS RABEP2 RPL35A RPS11 PAG1 AMN1 MICOS13 LPIN1
SLC16A6 FRMD8 CD3E PSME2 RPL18A TNFRSF19 CLDND1 ADAMTS6 UBE2H ITGA6 PDIA3 DAAM1 MTAP CMAS NUDT4 GRAP2 KRT17 ADH5 MAP3K1 FOXK1 PSMB10 EDEM1 TRPV2 MAN1A1 TMBIM6
RPS18 ZNF395 MRPL45 ZNF608 COX5B CCDC141 APEX1 VAV3 SNX9 RPS23 LAMB3 BAG1 AGPAT4 LRRC8B GLUL RASAL1 UBAC2 RNF167 SNX11 MRTFA CRMP1 AKR1B1 UNC50 CCN4 TBC1D30
RPL36AL ST3GAL4 MLF1 ARHGAP4 BSG NSFL1C CNP CHRM4 HEXIM1 CCN1 BAHD1 EIF4E3 ADAP1 CD164 CDKN2C BST2 IL1R2 DIPK1A TMPRSS9 SEPTIN11 RILPL2 MPP1 EMD PIP4K2A BEST1
DCAF7 SLC35D1 PECAM1 PIK3R1 FAM3C DYRK2 LBR MTCH1 TLR7 DYNC2I1 RASSF2 TPRG1L NQO2 PSKH1 CNDP2 FKBP2 ZDBF2 PRDX4 GTF2B ARHGAP22 IVD ARPC1B STMN1 SLA FAM168B
SLC1A2 CD4 MOB3A LYRM2 DGKH MEA1 ERGIC1 KIAA0513 TRPC4AP SPPL2A ACTBL2 MYH8 FKBP1A WNT10B SOCS2 NAXE DNAJC12 PCGF5 B4GALNT1 STK38L TRAF3IP3 ENSA RIPK2 HMGN3 DAP3
TPM4 SLC25A42 HPS6 BCKDHA GRIPAP1 PNRC1 SHISA5 TMEM243 PRRT1 TMEM86A CDYL2 CROCC L3MBTL4 TXK FAU RORA FERMT2 DIO2 PJA1 CREB3 ATP1A1 MEGF9 TP73 HACL1 ADD1
FAS SLC23A2 ETV3 ARMCX2 PIAS1 CYTH3 ZNF746 ASAP1 DGKD CACNA1B IFT20 GPSM2 TAL2 SLC35B3 CAPNS1 GINS4 ARHGEF1 RPS7 ARAP2 TULP2 NOS2 BSDC1 EHD3 EEF2KMT ANXA6
RBMS1 TNFAIP3 CXXC5 SAMHD1 UBE2J1 DTHD1 ORMDL1 GNG2 SCML2 RGMB NDUFC2 YWHAH RPL34 PYGB TMEM134 MVB12A SYNPO PCYOX1 MPC1 RIPOR2 LSMEM1 UBASH3B VPS25 ATOX1 ACSS2
CHML TMSB10 RNF144B SLC16A3 MYB KAT6B COX17 PIK3CD SERPINE2 PIGX MLEC RPL35 OS9 TNFRSF9 IKZF2 CHST10 RPL28 TERT ADPRH H2AZ1 TSPAN3 ATP8B4 LAMTOR2 PDZK1IP1 KIT
MAML2 ZBTB46 CD44 FAM111A NFKBIZ GADD45A LBH IPCEF1 CPM ODC1 FOXP1 ARF3 PDE4D VPS13C AMT RPS3 IGFBP7 CBARP TMEM38B KCTD1 USP5 DEDD2 RPS15 ACTN1 MAP4
KNDC1 ISG20 CDON ANTKMT OXCT1 CALCR SELL RPLP1 ECI1 BDH1 DCAF12 EBI3 LAD1 DNAJC1 PDK1 EHMT1 NCF4 KCNH2 ABHD8 C12orf57 OAZ1 ANO8 TMEM52B VGLL4 NKG7
GIGYF2 CCR6 NSMCE1 RPN2 FBXO22 BTG2 CNN2 RPL21 MBD2 HSD17B10 IL6ST INPP5B IL7R ALDH1L1 GRAMD1A GIMAP4 MINDY2 RNF183 RNF216 ITSN1 LRRC8D RPS27A ATRAID PACSIN1 PANK1
EID1 DNAJC9 C17orf75 PDLIM5 FOXP3 ALDH5A1 TRPC1 MBTPS1 TBC1D2B ST8SIA6 GLTP LY9 MAGED1 ZDHHC15 YPEL2 PAQR8 ESYT2 LXN CHRAC1 RACGAP1 DENND5A AKTIP GPR157 NDFIP2 ICAM1
TSHZ1 CAMK4 KLHL6 TNFSF4 ITM2A CASD1 ITGA4 TMEM154 RGS3 ZC3H12D STK39 KIAA1671 STAT3 BAK1 TNFSF8 PLEKHB2 ASDURF KLF2 TKT MAU2 HYCC1 CLDND2 RNF135 PNKD SFMBT2
CELF2 DCLK1 ARSB PTTG1 CD226 CCDC22 MSN UBASH3A IFNGR1 CORO2A AMZ2 WNK1 CCDC148 RRAS2 PXMP2 CD160 TUBA1A GJB2 FCHSD2 TSPAN13 BIRC2 RPS3A MIMS1 GALNT7 GCNT1
CTNNBL1 SLC35B4 TTYH3 RPL11 SCIN WDR45 LIMD2 AMPD1 RPS5 NEURL3 HIBCH RAG1 LRRC20 DUSP1 COPS3 NID1 HOPX SUCLG2 FMNL1 RPL19 CAPN13 MYLIP ENO3 LRRC45 CHMP2A
NBDY SLC44A1 PDE8A AGR3 S100A11 EHBP1 ARL5A SNAPC5 INPP1 TBKBP1 ALKBH3 SPATA13 OPN3 TGFBR2 PSAP GNA13 RPL18 UBE2B RNASEH2B NFKBIE RARG POGLUT1 SYTL2 NRIP1 CENPA
NCOA7 BTG1 NRGN SNRPE MTHFD1L KAT2A VPS37B MYO1E PRM2 PPP1R9B TMEM65 HDAC1 AKR1A1 MCM7 MGAT5 PARK7 CYBA MORF4L1 TRAF1 LITAF CD24 ETFB TEAD1 PMF1 NOS3
TMEM178A PLAAT3 VPS72 ZSCAN29 NLRX1 RHOD DUSP4 PERP ADD3 PHLPP1 ACOX3 ABCD3 RTP4 HLCS NDST1 MCM6 LRIG1 UQCRH TSPOAP1 ITK PRR13 DRAP1 ANKRD39 SWAP70 RRAD
RTN4 CLMP CCL1 JUN THRSP BZW2 RPS15A GRAMD2B STAMBPL1 ATXN10 DARS2 IL15RA PMS1 FRG1 CD28 SPTY2D1 MARCKSL1 AMIGO2 PLA2G3 ARHGAP24 FDPS CMTM7 STMP1 ENDOD1 REEP3
ANKRD44 SLC25A4 RAB21 WDR6 SPIB BCL2L11 STON1 ICOS ILDR1 MDH1 KIF2A PPM1H RAPGEF4 ARHGAP1 PLA1A ZNF318 RAB8A SPACA1 ADM CXCR6 ITIH5 WNT1 ABLIM1 NR4A1 KLHL3
RTL1 FAM32A DDAH1 FH FAM53B B4GALT1

Decreased expression (799):
RAF1, IMPDH1, OSR2, CD200, FOXF2, EPAS1, CTU1, PIP5K1B, MYO9A, KSR1, B4GALNT4, PDE7A, KIF1C-AS1, GJD3, PLEKHG4, TET2, MED12, SERPINF1, MAPKAPK2, RIPK3, RNF19B, PRNP, RASSF8, RAB20, CHST2,
BPGM, FIBCD1, LDHB, MEF2A, KDM6B, IFNGR2, PICALM, NOL7, SCARA5, CUL5, ZFHX2, UCHL5, CST7, ASB17, CERS2, CD274, CD40LG, KAZN, REPS1, FBXO45, BLTP1, TBL1XR1, DNAH12, HSPB7, FGF2,
NRP1, SNX25, MBD1, IGF2BP3, ARID3B, RREB1, CDC42BPA, ZBTB17, ADAD1, VANGL2, MBOAT7, SDC1, ADORA2B, IL1RAP, SHTN1, MINDY3, ZBTB38, PIK3AP1, TMEM245, CCAR1, INSR, UBR5, ITGB1, TMPPE, KCNC2,
WDHD1, TRIM8, DCAF1, PLAA, TPM1, TMEM201, MALT1, ANKRD46, ADAT2, NFIX, SLC16A10, RFLNB, CHRNB1, RASAL2, IQGAP2, ACSS1, ATP10A, DHX29, FARP1, PTPN2, ABHD17C, CNOT9, TICAM1, CDC14A, PDZD8,
LRP8, PRRG1, GNS, CENPV, RXRA, HMCN1, GABPB2, AGO2, SEMA4B, CHD8, RAB8B, BSN, C11orf24, MLLT3, HTR1B, NOP56, RNF170, YBX2, ARHGAP31, SLC13A3, LRRC59, ATP11A, HEATR1, GYS2, LPL,
NINL, IVNS1ABP, ZFP36L2, YTHDC2, DGKI, PLAGL2, IDH3B, SMPDL3B, AK2, C1S, SIX4, SALL2, GPRIN3, PTPRF, RYK, EGR2, ZNF263, AHCYL1, DGKK, SLC25A12, MBOAT1, HOMER2, NXN, ARHGDIG, TSPAN9,
SPSB1, CLDN4, GOLT1B, CHM, KRAS, ARNT2, BLTP3B, AZIN1, SIX5, RAB11FIP3, ZNF280C, NCS1, CACNB2, ETV6, TMED8, RAB35, MAPRE2, EGFR, AP1S3, EIF5, CINP, UBA1, CDYL, PPP1R15B, SOAT1,
TOPORS, CNNM1, SIRT2, PDE11A, FRMD6, CRACD, SUB1, RAP2C, LGALS7, STX11, LTN1, BMP7, COPA, UBE2E2, PTP4A2, HIPK2, TGFB1, SMG7, CISH, INPP4B, CPLANE2, PMEPA1, PRDM4, PCDH19, SLCO3A1,
GRK5, REPIN1, PKN3, CAAP1, ANXA1, JAZF1, F2RL2, MAP1B, DMWD, MAFG, PLEKHF1, NPTN, RNF130, ZYX, GEMIN8, PTAR1, RGS1, LTA, IPO13, ITPRIP, PIP5K1A, RIOK3, ROR1, SOS2, SEC24C,
ABHD13, ANP32E, FLNB, EPS15, STRA6, CDC25B, JCAD, ADGRL1, BCAR3, PTPRJ, TTC19, RINL, TENT4B, ATN1, SLC25A37, FEM1A, LCP2, ECPAS, DAPK1, SLAMF6, TDG, FRRS1L, PDE12, MPP2, PTPN4,
FTL, CDKN2D, CELSR1, AKIRIN1, RNF24, OTUD7B, SEMA7A, MKRN2, MSI1, NVL, ATXN2, CDK6, STAT5A, RAP1GDS1, MSC, AJUBA, RAI14, HEMK1, DYNLT2, DDT, LPXN, TOR4A, MTDH, SLC25A17, B3GNT2,
FAM184B, PIEZO1, MORF4L2, CCNB1, CMTM4, LRP5, RNF14, MIB1, LRBA, MORC2, RGS16, BTAF1, EIF4ENIF1, DIPK2A, RAB7A, GAA, MTMR1, PLK3, IL12RB1, YAP1, TBCEL, RND3, CLPTM1L, PPP2CA, ZNF410,
BMPR1A, ABCB8, SMNDC1, DNAJC2, GFI1B, SIK2, ATP2B1, RNF145, CCR4, MAPK6, SIX1, LACTB2, QDPR, RBM10, KIFC3, HSD17B4, NUP153, SFMBT1, SLC12A2, ZNF445, RBPJ, IFIH1, WDR59, SLAMF1, ZFP91,
TRAPPC10, STC2, CDK8, HEMK2, EED, GOT1, SNX5, RHOT2, VDR, PRKCE, LEF1, MAP3K20, PDZRN3, CRELD2, GGA2, NISCH, B4GALT5, RAB11FIP4, RCL1, MTOR, TARDBP, NUDCD2, NEURL1, ERRFI1, AMMECR1,
ERO1A, TANC2, BRD7, EVI5, ABTB2, SH2B1, RALGDS, PUS10, CKB, ADSL, TTC39B, DIAPH2, DDB1, TRA2A, MATR3, OXSR1, PGS1, RUNX1, EPB41, MAPK1IP1L, LPCAT3, ELL2, ALG10, CACNG8, USP44,
LYPLAL1, ABL2, TRIM39, ORC6, MAPKAPK3, ZNF664, EHD4, NFX1, SMO, DENND3, POU2AF1, MAFK, NR6A1, MED7, ITGAV, ARHGEF2, PER2, MUC16, BATF3, PI4KA, CEP72, DNAJB5, TRIM71, ADAM10, CTSB,
KLHL12, ERG, MEX3D, ITGA3, PTCD3, RIC1, TEX15, CDC42SE1, NUP88, KDM5B, NF2, MPZL3, CTBP2, TANK, XYLB, ATOH8, RSBN1, CEP295NL, CAMSAP1, SLC7A8, HOOK3, TJP2, GOSR1, TOR2A, CCDC85C,
GDAP2, PATZ1, LONRF3, PRDX2, STK26, JAK2, SYNCRIP, GNL3, CCNT1, CNTRL, TRMT5, ELP6, KCTD17, UBE2E3, CLTC, FMNL2, ALPK2, ST3GAL5, ID2, NSD2, NCOA3, PTPN5, MRPS18B, ZNF280B, KCNK5,
H3-3B, C9orf72, PTPN3, SEPTIN9, KDM7A, NEDD4, IZUMO1R, CTNNA1, SLC5A3, WAPL, FOCAD, CLEC7A, TRRAP, MED27, STRBP, DDX39B, INTS6L, CITED2, ATP8B2, TRIM16, HVCN1, TNF, JUNB, ZC3H7B, CSGALNACT1,
CASP3, STRN3, PIK3C2B, GATA3, SDE2, SLAMF7, LANCL3, LNPK, SYDE2, TECPR2, MAP3K14, PBX3, GASK1A, HECW2, EDN1, DHX34, ACAP3, SOX21, NUP160, FURIN, GMPS, IL6R, AFG2A, CAVIN3, GFI1,
SLC30A4, DHODH, THAP12, SUSD4, HSPA9, GJA1, NIBAN2, ISM1, POLR1A, RDX, PURB, EFNA5, BRWD1, TES, ELOVL4, SLC2A6, INSL6, METTL4, FGD6, YOD1, IPO4, PLEKHA3, BTLA, EXOSC2, PRMT2IP,
EZH2, PRPS1, LRRK2, IL3, AAGAB, PRRT4, C3orf80, TSPAN5, SLCO4A1, IRF4, APBA1, ROCK2, EIF2D, GIT1, COPG1, SMAD3, CIPC, PLGRKT, PPP2R3A, ZFYVE9, CHSY1, RARA, ADIPOR2, NF1, BCL9,
ARHGAP35, LRRC58, TIGD2, TEX9, SPHK1, GRAMD4, CALCRL, CD48, AP1B1, MOB3B, SUPT20H, ERC1, TSC22D2, POGLUT2, SOCS1, SIK3, ALDH1A3, MAML3, ARMCX4, CDK17, TACC2, STK17B, NEMP1, PPP2CB, LAP3,
LAMC1, HSPA5, NDFIP1, ITGA5, RSPO3, GSE1, HIC2, IL4, MYH10, TIPARP, GNPDA1, MECP2, CWC27, AMPD2, CCR8, TMEM209, CTH, ASB2, SPRY1, APPL1, BCDIN3D, KLHDC2, PPARG, RO60, SEC23A,
IBTK, ITPRIPL2, CSNK2A2, IL1A, CFLAR, IL2, HIVEP2, TCOF1, ICAM5, GPR68, CD276, C19orf33, SLC4A7, AFP, PLEK, TAF1D, TRAM1, AFF4, ZNF142, MAMLD1, FGFR1, TGFBR1, NSF, EGLN3, LSM14B,
SURF6, TPBG, FKBP5, DCUN1D3, KLF10, PPIL4, SPX, GPC1, PRXL2A, STAU2, BMI1, BTBD19, DYRK3, BCLAF1, HAT1, ADO, DUSP6, UBE2T, FRMD4A, CARMIL1, TOMM20, GADD45G, ADAMTSL3, ALCAM, FAM131B,
TRIM66, PTGER2, GRP, LUC7L2, NFATC2, PTGIR, ZNF397, RAD9B, PNN, TACSTD2, TMTC4, NPAS2, RAB3GAP2, MARCKS, PRKCI, TIAM1, FAM91A1, DRC4, SARDH, CSF1, IGSF9B, PROS1, CLSTN1, DPYSL3, ELMO2,
FNBP1, RBM28, TAB2, CCDC40, IL17D, RIMKLB, PLA2G12A, UVRAG, CFAP299, KCTD15, CCNK, PLCD1, ACSL4, NBAS, PLEKHF2, ATL2, NCOA1, CSTF2, CDC73, CRYBG3, FXR2, DAB2IP, SRXN1, GSN, PAWR,
CRABP2, CD200R1, MTFR1, DAPL1, USP45, SRRM1, ATF6, FADS6, TSPAN6, ZC3H11A, RAB14, CACNG4, TEX264, NAT10, ELOA, SOX5, MST1R, DOCK8, ADK, SKI, RHOBTB3, FCRL2, ETV5, GOLM2, TMC8,
FBXO33, SLC39A4, BAZ1A, ANP32A, P2RY1, ATP6V1H, JOSD1, OLR1, SEMA6A, CEP290, EGR1, NPLOC4, SLC20A1, HBEGF, MORC4, AMMECR1L, ZIC2, RYR1, SOD2, ANKRD34B, DOCK3, SEPTIN8, KIF3A, SELP, PLEKHO2,
RNF149, PIAS2, IL13, CPD, GALNT3, CRAMP1, SLC26A11, PELI1, INHBA, ATG2B, ZRANB2, THUMPD3, GTF3C5, F2R, GUCY2C, SEC16B, CSNK1E, DUSP16, PCBP2, DENND4C, CKAP5, PPIF, RASSF5, ZMYM1, NOTCH1,
SPATS2, S1PR2, CCND2, PIM3, NCKAP1, ARFGEF2, MARCHF10, EP300, NKX1-1, SETBP1, EPB41L3, PTK7, ITPRID2, HOOK2, CCDC88C, TIAL1, PHOSPHO2, RUNX2, TARBP2, SBDS, PRKX, ACTN2, DENND11, ZNF24

Gene list: GSE172490_5_v_3_junb_mouse
th2 wt strain c57bl/6 junbfl/fl polarizing condition naive cd4+ cells splenocytes vs th0 ko 1 strain c57bl/6 junbfl/flcd4cre polarizing condition naive cd4+ cells splenocytes (RummaGEO, )
Study: GSE172490
Link: https://rummageo.com/term-search?q=GSE172490
